Organism: Homo sapiens
Source: Harmonizome dataset Tahoe Therapeutics Tahoe 100M Perturbation Atlas
Set type: drug perturbation
Association: gene-drug perturbation associations by differential expression of gene following drug perturbation
Measurement: gene expression by RNA-seq

Increased expression (100):
TRIO, ZFAND3, VEGFA, USP9X, HSP90AB1, CTBP2, SFTPA2, MED13L, HMGA2, IGF2R, JMJD1C, HNRNPA2B1, OGA, NFAT5, MYH9, DIP2C, ARID1B, ZMIZ1, KDM6A, PPP6R3, EEF1A1, PARD3, TMSB4X, H1-4, SPAG9,
EEF2, SPPL3, MAP4K4, HNRNPA1, HNRNPU, CTNNA1, CAMTA1, APP, RPL3, RPL4, BTAF1, DYRK1A, SIK3, ZNF608, MYOF, ANO6, FRMD6, QKI, MB21D2, DENND5A, CRIM1, SSBP2, TOP2B, TBL1XR1, ANKRD11,
FGFR1, APLP2, SFPQ, ANKHD1, ATP11A, UBR2, UBR5, PHF3, PABPC1, ARIH1, AFF4, RHEB, LAMC1, HIVEP2, KMT2C, NPM1, KANK1, FNIP1, HYOU1, EHMT1, TNIP1, TRA2A, SAMD4A, XPO1, DNAJB6,
CNOT4, CERT1, ZEB1, BCOR, EWSR1, PICALM, RBM33, EP300, ELOVL5, DNAJC3, GNAQ, NCOR2, SON, MYH10, LPP, MGAT5, ELF2, SSBP3, NUMA1, TPD52, RABGEF1, SREBF2, TFRC, PPP1R15A, PRKCE

Decreased expression (100):
- PTMA (prothymosin alpha)
- PRKG1 (protein kinase cGMP-dependent 1)
- PEG10 (paternally expressed 10)
- TPK1 (thiamin pyrophosphokinase 1)
- MT2A (metallothionein 2A)
- DLG1 (discs large MAGUK scaffold protein 1)
- CENPF (centromere protein F)
- RPL35A (ribosomal protein L35a)
- BCAS3 (BCAS3 microtubule associated cell migration factor)
- RPS23 (ribosomal protein S23)
- MKI67 (marker of proliferation Ki-67)
- HSP90AA1 (heat shock protein 90 alpha family class A member 1)
- RPS29 (ribosomal protein S29)
- RPL37A (ribosomal protein L37a)
- IMMP2L (inner mitochondrial membrane peptidase subunit 2)
- RPLP1 (ribosomal protein lateral stalk subunit P1)
- RPLP2 (ribosomal protein lateral stalk subunit P2)
- SOX4 (SRY-box transcription factor 4)
- TIMP1 (TIMP metallopeptidase inhibitor 1)
- RPL31 (ribosomal protein L31)
- TPM4 (tropomyosin 4)
- FTH1 (ferritin heavy chain 1)
- COL1A2 (collagen type I alpha 2 chain)
- FTL (ferritin light chain)
- AKAP12 (A-kinase anchoring protein 12)
- IER3 (immediate early response 3)
- PDIA3 (protein disulfide isomerase family A member 3)
- GAPDH (glyceraldehyde-3-phosphate dehydrogenase)
- DCAF7 (DDB1 and CUL4 associated factor 7)
- VDAC1 (voltage dependent anion channel 1)
- SEPTIN7 (septin 7)
- CHD9 (chromodomain helicase DNA binding protein 9)
- RPL36 (ribosomal protein L36)
- CENPE (centromere protein E)
- LARS1 (leucyl-tRNA synthetase 1)
- GBE1 (1,4-alpha-glucan branching enzyme 1)
- SEPTIN11 (septin 11)
- RPL37 (ribosomal protein L37)
- RPS25 (ribosomal protein S25)
- TMSB10 (thymosin beta 10)
- ASPM (assembly factor for spindle microtubules)
- MEOX2 (mesenchyme homeobox 2)
- TOP2A (DNA topoisomerase II alpha)
- RPS27 (ribosomal protein S27)
- VIM (vimentin)
- RPL38 (ribosomal protein L38)
- KHDRBS1 (KH RNA binding domain containing, signal transduction associated 1)
- ZFP36L1 (ZFP36 like 1 zinc finger CCCH-type)
- CCDC88A (coiled-coil and HOOK domain protein 88A)
- RPS8 (ribosomal protein S8)
- RPL34 (ribosomal protein L34)
- RPL23 (ribosomal protein L23)
- TAPBP (TAP binding protein)
- HMGB1 (high mobility group box 1)
- RPS19 (ribosomal protein S19)
- DEK (DEK proto-oncogene)
- THOC2 (THO complex subunit 2)
- RPS20 (ribosomal protein S20)
- COXFA4 (cytochrome c oxidase associated subunit FA4)
- CDC27 (cell division cycle 27)
- RPS15 (ribosomal protein S15)
- RPL8 (ribosomal protein L8)
- CBX3 (chromobox 3)
- RAD51B (RAD51 paralog B)
- RPS14 (ribosomal protein S14)
- RPL36A (ribosomal protein L36a)
- AKR1C1 (aldo-keto reductase family 1 member C1)
- MGP (matrix Gla protein)
- RPS3 (ribosomal protein S3)
- GNAS (GNAS complex locus)
- RSRC2 (arginine and serine rich coiled-coil 2)
- SMC4 (structural maintenance of chromosomes 4)
- PGK1 (phosphoglycerate kinase 1)
- ALCAM (activated leukocyte cell adhesion molecule)
- MAP4K5 (mitogen-activated protein kinase kinase kinase kinase 5)
- PLOD2 (procollagen-lysine,2-oxoglutarate 5-dioxygenase 2)
- MEST (mesoderm specific transcript)
- CKAP2 (cytoskeleton associated protein 2)
- EFNA5 (ephrin A5)
- HLA-B (major histocompatibility complex, class I, B)
- IARS1 (isoleucyl-tRNA synthetase 1)
- NUCKS1 (nuclear casein kinase and cyclin dependent kinase substrate 1)
- SMARCA1 (SNF2 related chromatin remodeling ATPase 1)
- B2M (beta-2-microglobulin)
- RPS6 (ribosomal protein S6)
- WSB1 (WD repeat and SOCS box containing 1)
- DLGAP5 (DLG associated protein 5)
- IGF2 (insulin like growth factor 2)
- ZNF680 (zinc finger protein 680)
- NUCB2 (nucleobindin 2)
- TUBA1B (tubulin alpha 1b)
- SOS2 (SOS Ras/Rho guanine nucleotide exchange factor 2)
- TPT1 (tumor protein, translationally-controlled 1)
- HIF1A (hypoxia inducible factor 1 subunit alpha)
- TMEM45A (transmembrane protein 45A)
- TMBIM6 (transmembrane BAX inhibitor motif containing 6)
- BPTF (bromodomain PHD finger transcription factor)
- G2E3 (G2/M-phase specific E3 ubiquitin protein ligase)
- ATRX (ATRX chromatin remodeler)
- GPM6B (glycoprotein M6B)

Gene set: Anethole trithione_AN3 CA
Anethole trithione perturbation in AN3 CA cell line (Tahoe Therapeutics)
